Organism: Homo sapiens
Source: Enrichr library LINCS L1000 Chem Pert Consensus Sigs
Set type: genes differentially expressed after treatment with a drug or compound
Resource: https://maayanlab.cloud/sigcom-lincs/#/Download

Up-regulated or higher (247):
MYB NIT1 TFF3 GPX1 E2F2 TNFAIP2 CD9 MDK COMT NFATC3 KLK6 NOVA1 MREG IFI44L TWIST1 PTGER2 TBX3 SYBU PSME1 LRIG1 ISYNA1 NME4 HNRNPH3 HOPX TMEM100
MAP7 NEFH HNRNPA3 CELSR1 ENDOD1 RORA BIRC5 RHOBTB3 TRIP6 DSG1 RUFY2 SLC44A4 SULT2B1 BIK CPE ZSCAN31 KLHL21 RPS4Y1 IL20RA RPL10 COG2 SPON1 SLC35A3 SDC3 RAB25
LMNA PAEP NPIPB3 TPM2 RPA1 EPHB2 LAMP3 GATM NR2F6 B4GALT6 HOXB6 HMGCS1 HOXC6 EIF1AY AZGP1 STAT6 PPFIBP2 FAM107A ST6GALNAC5 EFHD2 KDM5D RGCC AUTS2 SCEL NOD2
ZNF226 KHNYN SLC4A2 ITPR1 TRAF5 LPAR1 KCNK3 TSPAN12 EPHA3 TFF1 CA12 MAP3K5 SMS AHNAK2 CHN1 SORD SCARA3 ADA TLR4 FABP6 PCCA KCNN2 GPR88 LAT2 KLK2
CA2 HOXC10 CLU KLK8 FIS1 GPM6A HBB PDZK1IP1 SUMO3 NR2F1 ESPL1 ABHD2 SPAG1 GUCY1B1 FMOD HIP1 MMP13 CAPG SPRY2 FRMD4B RAB11FIP1 AGR2 SMTN SMAD3 PPIF
MLPH HOXB2 GRAMD1C ME3 BANK1 NPY CTSO GPRC5C NEBL CUEDC1 IGFBP4 DLG5 CHL1 OLIG2 PDE9A AR GJA1 CST6 FKBP1B ZNF22 SLC19A1 SNAP25 ZBTB18 ABCC4 QKI
CENPE IRX5 TTC39A PLA2G15 EGR3 EPHX3 RGL2 NETO2 COL4A3 EFNB2 TLR7 HPGD ANXA13 EREG GAL CYB561 ASCL1 DDX3Y TEX30 CALCOCO2 GAPDH TM7SF2 TNC COL11A1 DDX60
ZNF185 CD82 EPB41L3 EGLN3 USP18 ALDH1A3 PTPN13 VWA1 SPARCL1 VAV3 UPK1B DZIP1 BEX1 EMP1 C1QTNF3 SORBS3 TARDBP SLC1A3 FOLR2 IL36G TSPYL5 PIN1 HAVCR1 ING2 PLA2G7
CIT COLEC12 HPSE TAF1D CYP26B1 GNG4 NDRG1 ALOX15B PDE4B CLIP2 BCL7B ALDH1A1 DLK1 IGF2BP3 HSPA4L STK26 IL13RA1 ASTN2 LMO3 CKS1B WDFY3 PGAP1 FBXO2 SRI RNASE1
MSMB HS3ST1 MYCN PCGF2 LAMA4 POLE2 SFTPA2 EPN2 SCGB1A1 LUC7L3 WSB1 RCBTB2 MAP3K8 PDZK1 CRYM SRC CXCL1 CYB5A TIA1 PLXNB2 ADAM28 FOXF1

Down-regulated or lower (246):
A2M, AASDHPPT, ABCC10, ABHD17A, ABHD4, ABL1, ACAT1, ACTA2, ACTG2, ADAM12, ADAT1, ADD3, ADGRG1, ADH1B, AFP, AK4, AKAP12, ALB, AMBP, ANXA1, ANXA3, ANXA6, AP1S1, APOH, AREG,
ARMCX3, ASNS, ATF4, ATP1B3, ATP5F1D, BACE2, BAX, BBX, BFAR, BPI, BSG, C1S, C3, CAP1, CAPN3, CAST, CCNA1, CCNI, CD200, CD55, CDH13, CDK2AP2, CDK4, CDV3, CEACAM7,
CEACAM8, CEBPB, CES2, CFI, CKAP4, CLC, CLEC2B, CORO1A, COX7A2L, CRELD2, CSRP1, CTSZ, CXCL12, CXCL9, CYCS, CYP4B1, DCK, DDIT3, DDX21, DEFA4, DIPK1A, DKK1, DLC1, DLST, DNAJB1,
DNAJB6, DNAJC7, DSP, DYRK3, DYSF, EBNA1BP2, EDEM2, EFEMP1, EIF2S2, EIF2S3, EIF3F, EIF5, EIF5A, ELF5, EML2, EPCAM, ERGIC2, ERP29, ERP44, F2RL1, FABP1, FAM53C, FBLN5, FGA, FKBP11,
G0S2, G3BP1, GABRP, GLB1, GNAS, GOT1, GPX4, GTF2H4, GYS1, HIRA, HMOX1, HNRNPA0, HSD11B2, HSPA5, ID1, IDH1, IFI30, IL32, JCHAIN, JUNB, KIT, KLF2, KLRB1, KRT14, KRT15,
KRT17, KRT5, LAPTM4B, LMNB1, LRRC8D, LSM7, LTF, LY96, LYZ, MAN2A1, MAP1LC3B, MAP4K4, MAPK6, MCL1, MCOLN1, MEX3D, MICAL2, MKNK2, MMP7, MRPL22, MT1F, MT1G, MT1H, MT1HL1, MT1X,
MT2A, MZB1, NEDD9, NELL2, NID1, NMRK1, NNMT, NPY1R, OAZ1, ODC1, OLFM4, PADI2, PALLD, PAMR1, PDCD4, PDE4DIP, PDIA3, PIP4K2C, PIP5K1A, PLCB1, PLPP2, PLS3, PLSCR3, PLXNC1, PODXL,
POLR2E, POU2AF1, PPA1, PRMT1, PRTN3, PSAT1, PSMD6, PTX3, PXMP2, RAB29, RAB5C, RAB5IF, RAD23B, RBKS, REXO2, RFTN1, RIPK2, RNASE3, RTN1, S100A8, S100A9, SAA4, SCAND1, SERF2, SERPINA1,
SERPINA7, SERPINB1, SERPINB5, SERPINE1, SERPINE2, SET, SFRP1, SLC2A3, SLC35A5, SLC39A14, SLC6A14, SLC7A1, SLPI, SMARCA2, SMYD2, SORT1, SPINK1, SPTSSA, STOM, STRAP, STXBP2, SVEP1, SYNE2, TAF15, TAGLN,
TF, TFPI, THBS2, TNKS2, TPD52L2, TSPAN6, TTR, TUBA4A, UAP1, UFM1, UGP2, USP22, VPS35, VTCN1, WDR82, YWHAB, ZFAND5, ZFP36, ZNF140, ZNF281, ZNF93

Gene set: SA-1457415
